# A549 JQ1 100NM 24H

Organism: Homo sapiens
Source: Enrichr library Sciplex Drug Perturbation Signatures 2025
Set type: genes differentially expressed after treatment with a drug or compound
Resource: https://jaspar.elixir.no/

Up-regulated or higher (500):
AAK1, ABTB3, ACAD9, ACLY, ACTG1, ACTN1, ACYP2, ADAM15, ADAM9, AKAP13, AKR1C1, AKR1C2, AKR1C3, ANAPC5, ANKLE2, ANKRD17, ANLN, ANXA2, ANXA5, APAF1, APLP2, APP, APTX, ARFGEF2, ARHGAP12,
ARRB2, ASCC1, ASH1L, ASPH, ASPM, ATAD2, ATP1B1, ATP2A2, ATP5MJ, ATP6V1A, ATRN, ATXN2, ATXN7L1, AXIN1, AZIN1, BAZ2B, BCAR3, BCL2L12, BLVRB, BMPR2, BPTF, BRD10, BRIP1, BRWD1, BSG,
BTBD2, BTBD7, BTBD9, C1QBP, CALM2, CAND1, CAPZB, CAVIN1, CBR1, CCDC6, CCDC88A, CCSER2, CCT3, CCT7, CD151, CD2AP, CDC37, CDCA2, CDYL, CEMIP2, CENPF, CENPP, CEP128, CEP170, CEP89,
CHD4, CHST15, CKAP2L, CKAP4, CLEC16A, CLPTM1, CNKSR3, CNOT10, COL5A2, COX4I1, COX8A, CPNE3, CRK, CRLF3, CTCF, CTNNA3, CTNND1, CTSD, CYB5R3, CYP20A1, CYP4F11, CYRIB, DAD1, DBI, DCAF12,
DCAF7, DCLK2, DENND4A, DHX36, DHX9, DNAH14, DNAJB6, DNAJC1, DNM2, DPP8, DST, DSTN, DTYMK, DYNC1H1, DYNC1LI2, ECPAS, EDN1, EEF1D, EEF2K, EEIG1, EFTUD2, EIF2AK2, EIF4G3, EIF5AL1, ENO1,
EPB41L5, EPDR1, EPHX1, ERC1, ETFB, EXOC6B, EXT1, FADS2, FAF2, FAM169A, FASN, FBXL3, FBXO21, FDPS, FER, FEZ2, FGB, FGG, FKBP3, FLNB, FRK, FTH1, FTL, G3BP1, GABPB1,
GAPDH, GAPVD1, GCLC, GDI2, GEMIN5, GGA2, GIGYF2, GLB1, GLG1, GLO1, GNPDA1, GOLGB1, GPATCH2, GPC6, GSK3B, GTF3C1, H3-3B, HADHA, HEATR5B, HERC1, HERC4, HEXIM1, HINT1, HIPK3, HIVEP3,
HLA-E, HM13, HMGXB4, HNF1A, HNRNPC, HNRNPD, HNRNPF, HNRNPU, HSDL2, HSP90AA1, HSP90AB1, HSPA9, ICE1, IGF2R, IGFBP4, IL10RB, IL13RA1, INTS6, IQGAP1, ITFG1, ITSN2, JAK1, JPT1, KDM2A, KDM5B,
KHDRBS1, KIF20B, KIF21A, KPNA2, KRT18, KRT8, KTN1, LAMA5, LASP1, LCMT1, LCOR, LDHA, LDHB, LEPROTL1, LGR4, LMTK2, LOC112694756, LPCAT3, LPIN1, LRPPRC, LSM14A, LUC7L, MACF1, MACO1, MACROH2A1,
MAP4K5, MAP7, MAPKAP1, MARCKS, MAVS, MBD4, MBNL1, MED13, MED29, MFSD12, MINDY2, MIS18BP1, MLEC, MORF4L2, MRE11, MRPL20, MRTFA, MTDH, MTFMT, MTPN, MUSK, MYADM, MYCBP2, MYDGF, MYO9A,
MYOF, N4BP2L2, NCAPD2, NCKAP1, NCOA7, NCOR2, NDUFA2, NDUFAB1, NDUFB11, NEDD8, NF1, NFYC, NMT2, NQO1, NRIP1, NRXN2, NSRP1, NT5C2, NUDCD3, NUFIP2, NUP107, NUP98, NXN, OGA, OGDH,
OSGIN2, P4HB, PABPC1, PACSIN2, PAFAH1B1, PAIP2, PAPOLG, PATJ, PBX1, PCBP2, PCDH9, PCM1, PCYOX1, PDCD6IP, PDPR, PEAK1, PFKP, PFN1, PGK1, PHB1, PHGDH, PHPT1, PI4KA, PICALM, PKM,
PLEKHA5, PLEKHB2, PLIN3, PNN, POLK, POLR2A, POLR2L, POM121C, PPIB, PPIL2, PPM1H, PPP1R12A, PPP2R5C, PPP4R3A, PRDX1, PREPL, PRKAA1, PRKAR2A, PRKCSH, PRKX, PRMT7, PRPF8, PRR11, PRRC2B, PRRC2C,
PSMA2, PSMD14, PSMD4, PTBP1, PTGR1, PTMS, PTPRS, PYGB, QARS1, RAD51C, RBBP4, RBL1, RBM28, RBM6, RC3H1, RERE, REV3L, RFC2, RFWD3, RHOA, RNF121, ROBO1, RPL13A, RPL31, RPL7A,
RPLP1, RPS2, RRM1, RSL1D1, RSPO3, RSRC1, RSRP1, RTN3, RTN4, S100A10, S100A4, S100A6, SBF2, SBNO1, SCLT1, SEC11A, SEC24B, SEC63, SEL1L, SELENOF, SELENOI, SEMA3C, SENP5, SETD2, SFPQ,
SFTPA2, SIK3, SKA2, SLC25A3, SLC25A5, SLC38A10, SMARCA1, SMARCA4, SMC4, SMG1, SMURF2, SNF8, SNRNP200, SNRNP40, SNX1, SNX4, SPOP, SPTAN1, SQSTM1, SRBD1, SRGAP2, SRPK2, SRSF2, SS18, ST3GAL3,
STAT1, STAU1, STIP1, STK24, STK4, STMN1, STXBP4, SYNE2, SYT1, TAF15, TARS1, TCF12, TCF20, TCF25, TCF7L2, TCOF1, TEAD1, TECPR2, TGIF1, THADA, THSD7A, TK1, TKT, TMBIM6, TMEM131,
TMEM184B, TMPO, TMSB10, TNFRSF1A, TNKS, TNKS2, TOM1L2, TOP2A, TP53, TPD52L1, TPM4, TPR, TRA2A, TRAPPC12, TRAPPC9, TRERF1, TRIM33, TRIP12, TSC2, TSEN2, TTC19, TTC3, TUBA1B, TUBB6, TXNRD1,
TYW1, TYW1B, UBA2, UBB, UBC, UBE2G1, UBE2N, UBE3C, UBL4A, UBR3, UBR5, UBTD2, UGDH, UHRF2, UIMC1, UNC45A, UQCRH, URI1, USP22, USP3, USP33, USP34, USP37, USP8, USP9X,
VGLL4, VPS72, WDFY1, WDFY3, WNK1, WTAP, YTHDC2, YWHAB, YWHAE, YWHAG, ZBTB44, ZCCHC2, ZCCHC8, ZFAND3, ZFR, ZNF124, ZNF217, ZNF254, ZNF281, ZNF518A, ZNF592, ZNF609, ZNF786, ZXDC, ZZZ3

Down-regulated or lower (499):
PI4KB, ETV6, XIAP, CMIP, NUCKS1, MISP, RIOK3, TMEM156, GRIN2D, STYXL1, NRCAM, MYO5C, CAB39, NHSL1, RAPH1, IL1R1, DIAPH2, THRB, PTBP3, ABR, FOXP1, ZNF148, GPATCH8, CAMKMT, SH3RF1,
NAA25, TM9SF3, BRD4, RORA, TP63, NEDD4, PAPPA, TLE5, BUD23, GPCPD1, MAP4K3, AGFG1, ARPC2, SMG6, RPS23, ALCAM, CREBBP, RAB10, DHX34, VMP1, PPP1R12B, GPRIN3, PTPN12, ADCY8, EIF3K,
MAP3K21, TM4SF4, UBE2B, PLCH1, CRTC3, TBCD, PTPRM, C5, CATSPERB, AKR1B10, NRG1, TBL1XR1, FAM168A, CYSTM1, CERS6, FSTL4, SOCS6, NUP93, ARHGAP26, LTBR, DGKH, SCAF8, HPGD, MYO1D, KMT2E,
BMPR1B, TSPAN4, METAP2, TRIO, RFX7, FOXA2, DNMT3A, FGD6, AVL9, ZFHX3, ZBTB20, NR5A2, LCLAT1, SETD5, SLC3A2, UNC13B, UNK, NCOR1, RICTOR, ZNF33A, RBMS2, CMC2, TNS3, TMC5, BAZ1B,
RPS8, CD44, SAP130, ZMYM4, CCDC91, HSPA8, CLINT1, UBR4, PDSS2, LDAH, DENND5B, EML4, TBC1D8, MCU, SLC38A1, AGFG2, NR2C1, FAM107B, ASAP2, GSE1, SPPL3, PDE8A, CEP135, FCGBP, TSC22D1,
RBM26, CDC42EP4, LRP5, ABHD2, EPN2, RAD51B, SGCD, KIF13A, VAV3, SAMD4B, MLPH, DOCK1, NFATC2IP, RPL37A, PUM1, ZNF638, TAOK1, RBFOX2, IP6K2, SPATA6L, CLU, MED13L, FBXO22, FBXO17, ATOSA,
ADGRG6, HIPK2, AKAP10, ALDH1A1, PTPRF, CACNA1D, AGR2, NEBL, RBFOX3, HIBADH, COBL, CLTC, CNTNAP3B, BCAS3, DNAJC22, SLC25A21, PPP4R1, NR4A1, PTPRJ, YIPF4, TNFRSF10B, MTHFD1L, PPCDC, EGLN1, FARP2,
DLG1, SLC7A11, MYO1E, CCND1, CUX1, ESYT2, EPB41L1, ZNF146, LPGAT1, VOPP1, NCOA3, SMOC1, HIF1A, AKT3, SPAG9, AKAP9, PDS5A, VPS53, VDAC1, NUCB1, DERL1, NECTIN2, GRB2, PTPRK, UCK2,
SLC35B4, SIPA1L1, RPLP0, PTER, PRAG1, MAML3, RNF19A, CHD9, R3HDM2, NFAT5, LPP, INPP4B, EPHB2, SUGP2, ATP2B1, R3HDM1, IGF1R, CYP24A1, SLC39A11, CNTNAP3, CLDN2, CDK6, PPP3CA, PLD3, GALNT15,
CACNA2D1, MICU1, MKLN1, TBC1D5, HRNR, PCSK6, PDE1C, RPL30, GFPT1, ALG8, GLIS3, SPNS1, RPS20, RHPN2, PCSK5, ATXN10, ATRX, MUC5B, MARK3, SKIL, ADGRA3, YAP1, MYO10, LTBP1, HOOK3,
FCHSD2, ZCCHC7, MLLT10, RNF13, ZBTB38, SETBP1, NEO1, SLC22A3, MTCH2, UACA, KIF3B, RACK1, EBF1, CEACAM6, SPTBN1, NINL, BRI3BP, DEK, CRADD, ABCC3, MAP1B, DTD1, SEPTIN9, OPHN1, CDC42BPA,
SMAD2, TGFBR2, RBM39, TFAP2A, PTK2, PIR, FRMD3, DNM1, KRT81, CEP95, SEC16A, SHANK2, HUWE1, CNTN1, SINHCAF, MAGT1, SLMAP, MTUS1, GMCL1, CLASP1, DIS3L, PHF14, RPS27A, FBXW7, CDHR3,
SH3PXD2A, KIAA1549, RB1CC1, RPS19, WDPCP, SEMA4B, FILIP1, ENAH, GNB1, PMEPA1, DLG5, MON2, ECE1, LARGE1, TMTC2, RIN2, PDE3A, SHLD1, APPL2, AHI1, RAP1GAP2, TACC2, INO80D, NHS, ZNRF3,
NFE2L2, DECR1, ATP1B3, SREBF2, SLC12A2, MUC5AC, NCAPG2, PON2, PHACTR2, FN1, QRICH1, MFHAS1, KLF5, ZFAND5, SFMBT2, SEPTIN6, GCNT3, SPPL2A, TASOR2, ESRRA, NLGN4Y, TASP1, BCAS1, EGFR, PLA2G4A,
ATE1, XRN1, NR6A1, MPZL1, NOSTRIN, PDE10A, PLAUR, ST6GAL2, PTPRG, MAP3K2, CSGALNACT1, MAP3K20, TMEM53, PLCB1, PCNX2, SPIDR, EEA1, TMOD3, ZFYVE9, KAT6B, SMIM44, NBEAL1, NSD1, ARF4, CAMK1D,
FBXW11, WNT7B, TSPAN14, RAB3B, KANK1, ZFP36L2, ANP32B, PHLPP1, PCDHGA5, MAGED1, PRKCA, RTTN, SH3KBP1, LYN, DDX10, SUCLG2, PDE4D, LRP10, FBXO46, ZBTB1, SOCS5, IGSF11, RPS18, LRMDA, FHIT,
HSPG2, PARD3, DOCK4, PER2, EHBP1, NTN4, CYP4F3, PDE7A, TBL1X, EARS2, CADPS2, UBE2H, DENND1A, IGFBP3, HIP1, HEATR5A, KATNBL1, PRKAA2, LGALS3BP, PITPNC1, AFF1, THSD4, TTC7A, MGLL, JADE1,
ANXA11, TOM1L1, NR1D2, NEB, MAST2, TNRC6B, PDLIM5, HEATR1, GPRC5A, MAP3K14, SELENOS, TM4SF20, CLIP2, RPLP2, UBE2E1, FRYL, ASAP1, TMEM41B, MPDU1, GNE, TMF1, RALGAPB, HDAC8, ARHGEF28, NACA,
ANXA13, FA2H, SLC5A3, DIP2B, SH3D19, TTC28, PHF21A, ACSF3, MTA3, USP25, IPO9, RNF145, UTY, PROCR, INO80, DHX32, AARS1, FRY, DNPEP, TMEM123, ALDH3A1, GNB5, ENSA, BAIAP2L1, BHLHE40,
PTP4A2, CPLX2, MEGF9, CACNG8, TUBA1C, GCNT2, AXL, CALD1, ARMH3, MPG, MORF4L1, HDLBP, RABAC1, AFF4, MTCL1, DIDO1, FBL, EVA1C, GMDS, NIPBL, ABCC2, ATP9A, RPH3AL, ELMO1
